IGFBP5
Homo sapiens, CM4AI KOLF21J CRISPRi Gene Perturbation Atlas, Harmonizome

Up-regulated genes (228):
POMT1, CARD16, GPR132, EFR3B, TTC36, OXGR1, IRX1, SMIM38, IL11, LOXL4, SLC6A20, KCTD13, METTL6, KLHL35, ZNF396, C3orf80, PLGLB2, MST1, LITAFD, NUDT15, SLC5A7, TNFSF15, MAP3K7CL, EPO, ELSPBP1,
ZNF492, GRIN3B, RASL11A, NPNT, IGFL2, GARIN1A, PCDHGA2, SDR9C7, PELI3, HHEX, PRIMPOL, RAB44, SCNN1D, SLC1A7, MMP12, CASTOR1, GDF6, TET3, ARHGEF28, CHRNG, SFTA2, SYTL4, TBXT, SFTPB, MEIS1,
TYR, TERF1, CD53, OR52N1, LCNL1, SLC1A3, PCDHB10, C2orf42, DMP1, STARD6, TEKTIP1, ADH4, MORC1, RSPH4A, PILRA, DLX1, LRRC56, MS4A4E, TUBA3D, ACR, ITGA8, NT5C1B, DRD2, FOXS1, PLS1,
MYL4, SBK3, TSPAN5, DNAAF1, CD300LF, KCNA5, CIAO1, OR6F1, GALR3, AJAP1, STEAP4, SLC15A5, IL6, PKP2, CEP170B, FBXL8, NPBWR1, RNF144B, CYB5R1, CIMAP1D, OR14A16, FZD1, AQP7, IZUMO1, SHE,
NME5, NR1I3, CRYGA, GLYAT, VWA5B2, CPAMD8, FGF4, C2CD4B, PXDC1, AKAP14, AQP8, GBP6, OR7C1, SLU7, NKPD1, OR51B5, TRPM8, ZP1, MYF5, CD200, MLC1, SPATA31E1, ERICH3, TBX20, NPY2R,
AQP6, NEUROG3, C8orf74, ZNF114, SYCP2, RASGRP3, LEP, PRELP, ITGAL, ATP6V0A1, BPIFC, SERPINB3, CA5A, DNAAF6, C8B, NR0B1, FGF7, OR11H4, PAX7, PDC, CAPN8, POF1B, FEM1C, HRG, ZNF274,
ITK, COXFA4L3, ENTPD8, TMEM273, SPX, STRBP, PPY, RXFP2, FRMD6, CERCAM, UFSP2, MLN, ZPBP, TMX2, GTF3C5, FZD7, CBY2, GARIN4, CAV3, MDFIC2, POU3F2, OTOR, EIF2S3B, A3GALT2, POU2AF1,
SLC7A11, RAD9B, CTRL, REDIC1, EVPL, MPP4, TESPA1, ANKRD55, CACNG1, PTGER1, TDO2, OPRM1, PRR15L, ZNF551, NPIPB7, LIPH, FAIM2, ARHGEF6, ANXA13, PMCH, MAP3K19, LPA, ADH1A, GMNC, VCX,
MAEL, KNG1, FDX2, P2RX2, TM4SF5, KCNA6, MTFR1, KHDC3L, SDSL, GABRA6, CSTA, S1PR1, RAB7B, MAGED4, FABP4, RNF175, ASCL2, RBM33, DNAH12, TM4SF1, ANKRD62, SYT16, TSPAN1, ZNF726, WDR45B,
LRRC38, SPDYE11, IDO2
